Organism: Homo sapiens
Source: CM4AI KOLF21J CRISPRi Gene Perturbation Atlas, Harmonizome

Up-regulated genes (178):
AANAT, ADAM2, AJM1, ANKRD33, APOBEC3D, APOF, ASB17, ATOH1, ATP6V0D2, ATP8B4, AWAT2, BBS4, BIRC3, BTG4, BTNL2, C16orf54, C1GALT1C1L, C20orf204, CALHM3, CCDC27, CDK11B, CDKN2C, CLDN14, CLDN16, COPZ2,
CPSF4L, CRTAM, CSF3R, CSNK1D, CSNK1E, CTAGE15, CTRB1, DIDO1, DNAJB13, DUSP8, ERAP2, ERP29, FGFBP2, FHOD1, FMO3, FOXRED2, FRK, G0S2, GABRA2, GAS2L2, GBE1, GDF10, GNAT3, GNG13, GP1BA,
GPRC5D, GPT, GRAMD1C, H4C13, HAO2, HAVCR1, HBA1, HIPK2, HLA-DPA1, HLF, HMGCLL1, HMGN4, HSPB7, IFNL2, KCNU1, KIF13A, KITLG, KRT6A, LAPTM5, LCA5, LHX2, LOC124906010, LRRC14B, LRRC25, LRRC70,
LYL1, LYRM1, MAGT1, MEP1A, MLC1, MOBP, MOS, MS4A12, MS4A6E, MYF6, MYLK2, NACA2, NAPSA, NEUROD1, NEUROD4, NHLRC4, NLRP9, NMUR2, NNMT, NPAP1, NPHS2, NTSR2, ODAPH, OOSP1, OR1B1,
OR2T8, OR3A2, OR52A5, OR52E5, OR52E8, OR7D2, P2RX6, P2RY4, PALM, PCDHB1, PCDHGB3, PDC, PGA5, PLA2G4E, PMIS2, PRF1, PRG2, PROK1, PRR29, PRUNE2, PTH, RDH8, RNGTT, RSPH10B2, RUVBL2,
S100A13, SEMA4D, SERPIND1, SFTPA2, SH3TC1, SIGLEC15, SIX6, SLC22A23, SLC2A2, SLC30A5, SLC35G6, SLC36A2, SLC39A2, SLC5A7, SLC6A12, SNTN, SOX1, SOX18, SPANXC, SQOR, SRD5A2, SRPX2, STAP1, STX11, TAF1L,
TAS2R1, TCHH, TECRL, TEX38, THTPA, TIMM13, TM4SF5, TMEM270, TMEM40, TNFSF14, TNS4, TPGS2, TRIM37, TRPC1, TUBAL3, UTS2B, VAPA, VTCN1, WFDC1, WNT7A, YIPF7, ZBTB43, ZG16B, ZNF114, ZNF467,
ZNF524, ZNF596, ZSCAN4

Silenced gene: UNC119B
